Organism: Homo sapiens
Source: Harmonizome dataset Carcinogenome Chemical Perturbation Carcinogenicity Signatures
Set type: small molecule perturbation
Association: gene-small molecule perturbation associations by differential expression of gene following small molecule perturbation
Measurement: gene expression by L1000 assay

Increased expression (27):
AGR2 ADO OXSR1 CCP110 PPARG NRBF2 E2F2 PDLIM1 GATA3 MCUR1 TBPL1 AGL RBP4 CGRRF1 FCHO1 CCNT1 HSD17B3 FAM168B NXT1 DCLRE1B PADI3 TCEA2 SRC GRPEL1 SOSTDC1
ABRAXAS2 TMEM185B

Decreased expression (18):
HMG20B, G3BP1, HOXA5, NUP85, KIF14, HSPA8, TKT, TIMP1, PSIP1, BABAM1, PNRC1, LLGL2, DELE1, SH3GL1, ZHX2, LZTR1, APBA3, STK16

Gene list: CRCGN017_MCF10A.TP53.M_24H:C11
lg100268 3.33 um perturbation at 24 h in MCF10A.TP53.M (Carcinogenome)
